autistic disorder DOID-12849 human GSE6575 sample 1042
Homo sapiens, Enrichr library Disease Perturbations from GEO

Study: GSE6575
Set type: genes differentially expressed in disease samples or models against controls
Resource: http://www.ncbi.nlm.nih.gov/geo/

Up-regulated or higher (457):
UBA2, CISD1, NELL2, STK39, RPL36A, UQCRQ, ZNF420, RPL23, PPIL4, TYW2, PLPP6, PLAG1, RPS10, SHPRH, LOC100505608, PDHX, RBX1, DBIL5P2, THAP8, FABP5, CLIC3, VRK1, PDCD10, TMEM126A, TRBV7-3,
ZNF644, PIGA, RETREG1, KTN1, MIR155HG, CKS2, MRPL32, ANP32E, OTUD6B-AS1, EDAR, RECQL4, PPBP, P3H1, ABRAXAS1, PLEKHF1, LOC100506948, ERAP2, SMIM20, MIX23, RPS3A, PFDN4, TAF9, TXK, AZU1, CENPK,
ASB13, GOLGA4, TCEAL1, TSPYL6, MSH2, STPG3, TRMT13, GAS5, ZZZ3, TIGIT, SUB1, PRPF39, SUPT3H, FHIT, HLA-DRB4, TRMT10C, MITD1, CAMP, RPL31, SRP14, TNNI1, HES4, PFDN5, THEMIS, LOC100505918,
LCN2, RPS24, ARL1, LOC643733, KCNF1, PET100, SKAP1, ARHGAP12, LOC101927151, TOMM70, TXNDC9, TPM3P9, NSMCE2, CRTAM, CTSG, ZNF564, BEX2, KLRF1, COXFA4, HYLS1, GZMB, MS4A3, ICOS, METTL21EP, COX16,
LOC100293559, LOC642236, MMP8, CD160, DCTN5, RPS7, RPL26L1, MRPL1, CEBPZ, DNAAF11, SHLD2, SGMS1, TMA7, NPHP3, OXNAD1, ANAPC15, RBIS, PRKACB, FCGBP, USP53, RPS27L, MB21D2, NFXL1, MRPS33, MTERF1,
ERH, ERCC5, APTR, TRAPPC2, MRPS17, KHDRBS2, PAX8-AS1, KANSL1-AS1, RNF182, MCAT, PRIM1, CSGALNACT1, ZNF8, EEFSEC, GZMA, NKG7, CPA3, MELK, SRSF6, POP5, EFCAB7, CIPC, MLLT3, SPATA31F2P, CCDC140,
BORCS7, LOC100287515, RNASE3, SNCA, HSPH1, BIRC3, TCN1, ZNF22-AS1, HINT1, GTSF1, ABHD14A, S100A12, DYNLT2B, TOGARAM1, ALG10B, BMI1, TUBB2A, ZNHIT3, APOO, C1ORF134, RSL24D1, ZNF23, SEC22A, SH3RF3, LOC93622,
LOC100133862, GPD1L, LOC100506312, ITM2A, ENOPH1, LOC100507235, DBI, RIOK2, ZFP62, RBM34, CTSLP8, ZNF407-AS1, ZNF14, ZNF431, LOC642313, CHURC1, PIK3CD-AS1, GOT1, SNRPG, AACS, HP, SARAF, CAMK4, RBBP5, RPL22L1,
TRAPPC3L, RPL7, NDUFS5, TRGV5, LRRN3, C18orf32, SH2D2A, YAE1, DEFA4, TRPM2, GPR25, RCN2, AQR, LDHB, TGM3, METTL18, FAM169A, CETN3, LOC100505656, EID2B, COPS2, SMIM1, TMEM14C, TSPOAP1, ZNF861P,
ADPRM, AKR1C3, PRF1, ATP5MJ, FLJ23865, TBC1D4, RPS17, LOC284023, SNHG8, TSPYL5, DPM1, DFFB, RPL11, GNL2, RPL26, IL7, IQGAP2, PSMA4, BPI, TWNK, TOMM5, SIRAL2, TSLIG1, RPL17, CLEC2B,
HSF5, ANKRD13C, MYOM2, SPATA25, ZNF284, TPRKB, LOC100287927, TSPAN13, FRG1BP, NMT2, RAB13, SLIRP, ACBD6, NDUFA5, GOLGA7B, TOMM7, SOS1, CHI3L2, FBXL7, FASTKD1, ADCY4, ADTRP, ZFAS1, KLRC3, CEACAM8,
UTP15, WWP1, EEF1B2, ZNF818P, TGFBR3, FGFBP2, MRPL13, ZNF256, TIMM8B, CD96, DEFA3, NFU1, SCOC, GNL3, DMXL1, ZNF134, INTS13, TAF5, GLMN, ZFAND1, SNHG6, SCML1, MRPL22, SLC35E2A, EIF2S3,
SEM1, HBD, ZSCAN21, ALKBH2, HAUS3, MRPS28, GEMIN6, GMDS, CAPNS2, RWDD3, CMTM8, SEMA6C, HPR, TMEM116, KIR3DL3, SLC19A2, ACTR6, CENPC, RETN, NSUN2, CLK4, ABCE1, UBTD2, FN3KRP, CCR9,
BAG3, LOC100287628, NDUFA1, NOC3L, ZNF302, C12orf43, MRPL46, TMEM41A, PAGE5, TRIM59, GPR183, PNPO, NR3C2, OCIAD2, POGLUT3, PPIL3, PRRX2, ADAM32, EID3, POLR2K, TRMT11, LTF, CEACAM6, EBNA1BP2, SNRPD2,
TRIM52, CD3D, PSMC6, PLGLA, MAGOH, UQCRB, LOC100287896, MINPP1, DARS1, ZNF513, LY96, SPINK2, SUCO, EDA2R, RPL9, ZNF559, TKTL1, NDUFB3, HSPE1, CRYL1, ZCCHC10, PSMA6, CTPS1, LOC100996286, PAGE1,
MPHOSPH10, NOC4L, WDR43, MAD1L1, AMIGO1, MOB4, PRDM9, PTPN4, LOC100129103, MMUT, COX6C, LYSMD3, SLC5A11, HAUS1, RPL35, MGC20647, RPL27, GZMH, URB1-DT, CRYZ, S100B, TRAPPC6B, OLFM4, PPIP5K2, ARL14EP,
IFT20, PYHIN1, USP32P2, IGL, OVOS2P, IMMP1L, IDNK, HLTF, EPHX2, AGL, ZNF700, C10orf143, GIMAP7, MICU2, PKIA, LOC100506992, EVI2A, ZBTB41, IFT88, GNLY, THEM4, GABPA, KLRK1, TRAT1, MICA,
USP44, SS18L2, CUTC, GIMAP2, BLOC1S2, SEMA3G, RPL39, COX7C, COMMD8, ATP5PF, CRISP3, RPL21, NOG, SUCLA2, TRIAP1, EMC2, NPCDR1, NET1, RPL34, RHOV, TBCA, GUF1, KRABD4, PYY2, MRPL47,
CD69, ZFP69, COMMD6, EIF1AX, TAF1A, COX7B, HAT1

Down-regulated or lower (143):
- CYSTM1 (cysteine rich transmembrane module containing 1)
- KLHDC8B (kelch domain containing 8B)
- CD274 (CD274 molecule)
- H3C10 (H3 clustered histone 10)
- CCL23 (C-C motif chemokine ligand 23)
- CMTM5 (CKLF like MARVEL transmembrane domain containing 5)
- LOC100294341
- OASL (2'-5'-oligoadenylate synthetase like)
- SLC15A3 (solute carrier family 15 member 3)
- ATG16L2 (autophagy related 16 like 2)
- SLC45A4 (solute carrier family 45 member 4)
- HLX (H2.0 like homeobox)
- ADM (adrenomedullin)
- IFIT2 (interferon induced protein with tetratricopeptide repeats 2)
- DDX17 (DEAD-box helicase 17)
- REM2 (RRAD and GEM like GTPase 2)
- CMPK2 (cytidine/uridine monophosphate kinase 2)
- TSIX (TSIX transcript, XIST antisense RNA)
- ARRB2 (arrestin beta 2)
- NCF2 (neutrophil cytosolic factor 2)
- DAPK1-IT1 (DAPK1 intronic transcript 1)
- HERC5 (HECT and RLD domain containing E3 ubiquitin protein ligase 5)
- CXCR1 (C-X-C motif chemokine receptor 1)
- H2BC12L (H2B clustered histone 12 like)
- ERV3-2 (endogenous retrovirus group 3 member 2)
- H2BC10 (H2B clustered histone 10)
- NCF4 (neutrophil cytosolic factor 4)
- NKX3-1 (NK3 homeobox 1)
- PSTPIP2 (proline-serine-threonine phosphatase interacting protein 2)
- DHRS9 (dehydrogenase/reductase 9)
- BCL6 (BCL6 transcription repressor)
- CA2 (carbonic anhydrase 2)
- SCO2 (synthesis of cytochrome C oxidase 2)
- C4BPA (complement component 4 binding protein alpha)
- GPR82 (G protein-coupled receptor 82)
- PI3 (peptidase inhibitor 3)
- CCR3 (C-C motif chemokine receptor 3)
- ACRBP (acrosin binding protein)
- PF4V1 (platelet factor 4 variant 1)
- LOC643072
- USP18 (ubiquitin specific peptidase 18)
- BOD1L1 (biorientation of chromosomes in cell division 1 like 1)
- IFI27 (interferon alpha inducible protein 27)
- GLT1D1 (glycosyltransferase 1 domain containing 1)
- PF4 (platelet factor 4)
- LOC149401
- BTNL3 (butyrophilin like 3)
- GBP1 (guanylate binding protein 1)
- RNF19B (ring finger protein 19B)
- FCGR1CP (Fc gamma receptor Ic, pseudogene)
- OAS1 (2'-5'-oligoadenylate synthetase 1)
- MSRB1 (methionine sulfoxide reductase B1)
- CD101 (CD101 molecule)
- IFI44L (interferon induced protein 44 like)
- XAF1 (XIAP associated factor 1)
- TMEM86B (transmembrane protein 86B)
- CLC (Charcot-Leyden crystal galectin)
- SIGLEC10 (sialic acid binding Ig like lectin 10)
- GAS6-AS1 (GAS6 antisense RNA 1)
- PHOSPHO1 (phosphoethanolamine/phosphocholine phosphatase 1)
- NAIP (NLR family apoptosis inhibitory protein)
- LOC100510649
- GRAP2 (GRB2 related adaptor protein 2)
- H2AC25 (H2A clustered histone 25)
- HBM (hemoglobin subunit mu)
- LINC01002 (long independently transcribed non-coding RNA 1002)
- UTS2 (urotensin 2)
- PRSS33 (serine protease 33)
- TNFAIP6 (TNF alpha induced protein 6)
- SDHAP3 (SDHA pseudogene 3)
- LAMP3 (lysosome associated membrane protein 3)
- AIM2 (absent in melanoma 2)
- APOBEC3B (apolipoprotein B mRNA editing enzyme catalytic subunit 3B)
- H2BC9 (H2B clustered histone 9)
- IFI44 (interferon induced protein 44)
- IRF7 (interferon regulatory factor 7)
- GBP5 (guanylate binding protein 5)
- LINC00537 (long independently transcribed non-coding RNA 537)
- FBXO6 (F-box protein 6)
- ST6GALNAC1 (ST6 N-acetylgalactosaminide alpha-2,6-sialyltransferase 1)
- SERPING1 (serpin family G member 1)
- F13A1 (coagulation factor XIII A chain)
- IRAG1 (inositol 1,4,5-triphosphate receptor associated 1)
- SECTM1 (secreted and transmembrane 1)
- HBZ (hemoglobin subunit zeta)
- LOC284837
- P2RY14 (purinergic receptor P2Y14)
- PRRG4 (proline rich and Gla domain 4)
- LOC100509635
- H2BC12 (H2B clustered histone 12)
- BSG (basigin (Ok blood group))
- BEND2 (BEN domain containing 2)
- IFIT1 (interferon induced protein with tetratricopeptide repeats 1)
- MT-ND2 (mitochondrially encoded NADH dehydrogenase 2)
- SPNS3 (SPNS lysolipid transporter 3, sphingosine-1-phosphate (putative))
- LOC729218 (uncharacterized LOC729218)
- HCG27 (HLA complex group 27)
- S100P (S100 calcium binding protein P)
- H2AC7 (H2A clustered histone 7)
- VWCE (von Willebrand factor C and EGF domains)
- LOC100510692
- IDO1 (indoleamine 2,3-dioxygenase 1)
- H2BC21 (H2B clustered histone 21)
- SAMD9L (sterile alpha motif domain containing 9 like)
- AKAP19 (A-kinase anchoring protein 19)
- KLF1 (KLF transcription factor 1)
- TMEM176A (transmembrane protein 176A)
- KRT23 (keratin 23)
- HTATSF1P2 (HIV-1 Tat specific factor 1 pseudogene 2)
- ITPRIP (inositol 1,4,5-trisphosphate receptor interacting protein)
- STRN4 (striatin 4)
- ASCC2 (activating signal cointegrator 1 complex subunit 2)
- SH2D3C (SH2 domain containing 3C)
- IFIT3 (interferon induced protein with tetratricopeptide repeats 3)
- EPSTI1 (epithelial stromal interaction 1)
- KRT1 (keratin 1)
- SIGLEC1 (sialic acid binding Ig like lectin 1)
- STX11 (syntaxin 11)
- ISG15 (ISG15 ubiquitin like modifier)
- H2BC4 (H2B clustered histone 4)
- C5AR1 (complement C5a receptor 1)
- FCGR1BP (Fc gamma receptor Ib, pseudogene)
- ORM2 (orosomucoid 2)
- TLR5 (toll like receptor 5)
- LINC00528 (long independently transcribed non-coding RNA 528)
- IRF1 (interferon regulatory factor 1)
- KCNJ2 (potassium inwardly rectifying channel subfamily J member 2)
- XIST (X inactive specific transcript)
- LYL1 (LYL1 basic helix-loop-helix family member)
- APOBEC3A (apolipoprotein B mRNA editing enzyme catalytic subunit 3A)
- FFAR2 (free fatty acid receptor 2)
- ANKRD22 (ankyrin repeat domain 22)
- OR52K3P (olfactory receptor family 52 subfamily K member 3 pseudogene)
- P2RY13 (purinergic receptor P2Y13)
- BATF2 (basic leucine zipper ATF-like transcription factor 2)
- CCR1 (C-C motif chemokine receptor 1)
- H2AC19 (H2A clustered histone 19)
- CXCL10 (C-X-C motif chemokine ligand 10)
- PROK2 (prokineticin 2)
- NRGN (neurogranin)
- RSAD2 (radical S-adenosyl methionine domain containing 2)
- NINJ1 (ninjurin 1)
- MX1 (MX dynamin like GTPase 1)
